Organism: Mus musculus
Source: Enrichr library Gene Perturbations from GEO
Set type: genes differentially expressed after knockdown, knockout, mutation or overexpression of the named gene
Resource: http://www.ncbi.nlm.nih.gov/geo/

Up-regulated or higher (235):
Ctbp1 Ndufb11 Edf1 Rpl9 Hmga1 Lyz2 Rpl32l Cst7 Ptbp1 Gm5177 Lbr Nop53 Hba-a1 AY036118 Snord3b4 Alas2 Mir207 Gm6682 Canx Lrp10 Cct2 Rps2 Scamp3 Tprg1l Rps18
Rpl3 Ppp1r14b LOC433053 Pdcd6ip Rpl8 Ldha Ly86 Chchd2 Rps24 Mknk2 Rpl28 H3f3b Rpsa Rpl38 Rpl18 H2ac21 Hspa8 Ndufa10 Hsp90ab1 H2ac19 Cst3 Akr1a1 Thy1 Cybb Fxyd5
Atoh7 Cd74 Reep5 Hint1 Arl1 Pgk1 Nherf1 Psmb3 H2ac23 Cdk2ap2 Hsp90b1 Necap2 Rac1 Igkc Cd79a Gm10481 Atp5mc2 Snrpb Cotl1 Gm5424 Tnfrsf1b S100a9 Wdr1 Kcna3 Rps5
Rpl13a Rpl5 Cd37 Eef1b2 Atp5f1d Calr Gpx4 Hbb-bt Rn28s1 Rpl29 Dynll1 Tuba1c Msmo1 Taf10 Ctsd Tln1 Cfl1 Igkv19-93 Psmb4 S100a11 Hsp90aa1 Ahsa1 Gpx1 Atp5f1c Gm5523
Cd3e Mdh1 H2az2 H2-Eb1 Gm12070 Grcc10 Myl12b Ubb-ps Mrpl52 Rpn2 Nutf2 Naca Ly6d Gm6981 Lsm4 Eif3h H3c3 H3c10 Gadd45b Gm10653 Igkv4-80 Rnaset2a Syngr1 Drap1 Psme1
Gm8580 Lcp1 Rpl17 Ptma Uba52 Cd3g Rnasek Ppia H3c13 Ephx1 Pcbp2 Rpl13 Ca2 Ifi30 Jchain Nme2 Rac2 Cxcr4 Gstp1 Eif5a Cd79b Tent5c Srgn Jund Slc4a1
Rpl19 Trp53 Calm1 Sod1 Ifngr1 Cyc1 H3c11 Pcbp1 Atp5f1b Rpl24 Uqcrfs1 Uqcc2 Txn1 Timm13 Ap1m1 Rabac1 Glrx Aup1 Hbb-b1 Actn4 Prdx2 Gnb2 Rps12 Rps4x Eno1b
Gpi1 Atp5f1e Ubc H3c6 Bacc1 Cd3d Ltb Psap Ppp1ca H3c14 H3c2 Rplp0 Rps14 Evl Eif3g Mif Cxcr3 S100a6 Rpl41 H2-Aa H2ac10 Tle5 Ctsz Ywhab Gapdh
H2ac18 Tagln2 Rps9 Gm15466 HIST1H2AP Eef1d Prkacb H2-L Rpl7a Akr1b1 Fau Cyb5a Eif3f Coro1b Psma3 Laptm5 Rps16-ps2 H4c14 Abhd17a H2ac7 Ppdpf Cd82 Atp6v0c Rplp1 Rnf187
Tspan13 Actr3 Rpl36 Aldoa Acot7 Rpl10 S100a10 H2-Ab1 Gnai2 Vps28

Down-regulated or lower (365):
Slc37a3, Tug1, Gm10406, Eif1, Gata3, Son, Trip12, Sf3b1, Sidt1, Marchf7, Ift80, Tm9sf2, Sp100, Hnrnpd, Ms4a4b, Gtf2a2, Chd3, Otud4, Celf1, Cytip, Dock10, Trp53inp1, Itga6, Ctla4, Atp11b,
Srpk1, Gimap6, Gm10340, Coro2a, Ndufc2, Snord57, Ccnd2, Etnk1, Tut7, Ly6c1, Cyld, Foxp1, Tbl1xr1, Tlr1, Eif4a1, BC005537, Snord14e, Ywhaz, Rps29, Lef1, Prr14l, H2-Q5, Gm5148, Zbtb7b, Snord47,
Stat1, Herc4, Oga, Srsf6, Mid1, Snord33, Ddx17, Pglyrp1, Klhl24, Rnu2-10, Tax1bp1, Serbp1, Gm5431, Snord73b, Rbm5, Lrch3, Cul3, Cnot6l, Emg1, Thrap3, Gls, Rab8b, Klf3, Pdcd4, Kpna4,
Hnrnpa1, Cdkn1b, Rpl22l1, Smchd1, Skil, Prkch, Samhd1, Hnrnpl, Adgre5, Srrm2, Eif4a2, Trim30a, Slc38a2, Ddx6, Cd52, Tnrc6b, Gbp11, Gm10409, Gmfb, Smad4, H2az1, Zyg11b, Phf21a, Rabgap1l, Txnip,
Papola, Slfn5, Mtmr3, Art2b, Tecr, Il2ra, Ly6a, Man1a, Vaultrc5, Gm3500, Tnpo1, Rprl3, Dhx36, Snord15b, Pum2, Ube2d2a, 9930111J21Rik2, Zc3hav1, Dgka, Rps20, Gm14326, Add3, Rbm38, Gm4956, Samd9l,
Pik3r1, Rprl1, Snord61, Rprl2, Lcor, Mir682, Psme2b, Setx, Macf1, Yme1l1, Fyb1, Ppp3cb, Snora16a, Cd2, Hnrnpa3, Ifi209, Adamts6, Rbm4, Rab10, Trim5, Tnfrsf18, Inpp4b, Snora3, Btla, Cdc42,
Gpr52, Xpo6, Fus, Lnpep, Gvin4, Iigp1c, Atf7ip, Ankrd44, Arhgef18, Gbp4, Cd164, Rn18s, Macroh2a1, Igkv6-15, D130062J21Rik, Ube2d3, Serinc4, Gm10021, N4bp2l2, Ppp1r12a, Mbnl1, Hnrnph1, Zfp871, Kras, Hnrnpk,
Serinc3, BC005685, Luc7l3, Hnrnpa2b1, Sdcbp, Gm3020, Trpc4ap, Med15, S1pr1, Mdm4, Utp3, Csnk2a1, Picalm, Xlr4c, Mcl1, Rps17, Pabpc1, Rasgrp1, Prkcq, Ifi203, Gm3696, Rc3h2, Rpl35a, Nsd3, Capza2,
Rel, Nfatc3, A130014H13Rik, Pecam1, Akap13, Serp1, Msi2, Gm6793, Gm12250, Rapgef6, Ms4a6b, Fubp1, Pds5a, Rpl39, Pik3ca, Msl2, Esyt1, Rb1, Rny3, Pigt, 2610042L04Rik, Gnai3, Rps23, Wdr26, Rack1,
Tnrc6a, Csnk1a1, Ahcyl2, Lncpint, Gm3558, Peli1, Satb1, Zmym2, Cd53, Rsbn1l, Pnrc2, Tcf12, Lsm14a, H2-Q8, Tram1, Zfp932, Nlrc5, Dennd1b, Gdi1, Zfp281, Xbp1, Gm3373, Gpr174, Mgst2, Dazap2,
Cmah, Nr2c2, Tnik, Ddx5, Zfr, Disp1, Malat1, Cd47, Atf2, Gm5643, Gimap3, Ogt, H2-T22, Snord32a, Rnf114, Nrip1, Gm3002, Trim12a, Gvin2, Itpr2, Airn, Ikbke, Mir703, mt-Co2, Rbm12b2,
Akt3, Actg1, Rgs1, Snord104, Itgb2, Dock11, Arhgap15, Tm9sf3, Usp3, Matr3, Rps26, Arhgef1, Sell, Cox20, Tgtp1, Ncoa3, Ube2k, Kdm7a, Kbtbd11, 2610005L07Rik, Snord73a, Luc7l2, Mapk1, Irgm2, Cd2ap,
Nup153, Snord34, Smc4, Gm3636, Snord22, Il2rg, Mplkip, Gm5796, Gimap4, Tmem123, Xist, Wapl, Rbm25, Snord14d, Srsf5, Rn7sk, Gas5, Tspan32, H2-T24, Ppp1cb, H2-Q6, Rbm39, H2-T10, Aff4, Nfkbia,
Sdha, Tmem64, Rpl37, Eif4g2, Gm6402, Rps11, Ripor2, Imp3, Dcaf17, Gvin-ps3, Gm2237, Rnf213, Actb, Tbrg3, Fbxl17, Arih1, RAB1, B2m, Atp6-ps, Slc35g1, Rpl23a, Stt3a, Ube2h, Clk1, Ikzf2,
Pan3, Actr2, Rsrp1, Chd2, Rasa3, Mm2pr, Rpl12, Tpt1, Ets1, Ptprc, Psenen, Cflar, Dock2, Tnfrsf14, Edem1

Gene list: Xbp1 KO mouse GSE40273 sample 1060
Study: GSE40273
